Gene set: CPC005 VCAP 24H-chelidonine (+)-10.0
Species: Homo sapiens
Database: Enrichr library LINCS L1000 Chem Pert
Set type: genes differentially expressed after treatment with a drug or compound
Resource: https://clue.io/

Up-regulated or higher (18):
- ARHGDIB (Rho GDP dissociation inhibitor beta)
- ASB1 (ankyrin repeat and SOCS box containing 1)
- B4GALT3 (beta-1,4-galactosyltransferase 3)
- BOP1 (BOP1 ribosomal biogenesis factor)
- CD84 (CD84 molecule)
- CHIC2 (cysteine rich hydrophobic domain 2)
- DAXX (death domain associated protein)
- EIF3M (eukaryotic translation initiation factor 3 subunit M)
- GPATCH3 (G-patch domain containing 3)
- GPR25 (G protein-coupled receptor 25)
- HNRNPH2 (heterogeneous nuclear ribonucleoprotein H2)
- HROB (homologous recombination factor with OB-fold)
- ITIH3 (inter-alpha-trypsin inhibitor heavy chain 3)
- OXCT1 (3-oxoacid CoA-transferase 1)
- PSME2 (proteasome activator subunit 2)
- SBSPON (somatomedin B and thrombospondin type 1 domain containing)
- SMARCA4 (SWI/SNF related BAF chromatin remodeling complex subunit ATPase 4)
- STAT5B (signal transducer and activator of transcription 5B)

Down-regulated or lower (16):
- ARL4C (ARF like GTPase 4C)
- CALU (calumenin)
- CNOT4 (CCR4-NOT transcription complex subunit 4)
- CPOX (coproporphyrinogen oxidase)
- DNASE2 (deoxyribonuclease 2, lysosomal)
- DTX2 (deltex E3 ubiquitin ligase 2)
- DYRK1B (dual specificity tyrosine phosphorylation regulated kinase 1B)
- EDA (ectodysplasin A)
- L1CAM (L1 cell adhesion molecule)
- L1TD1 (LINE1 type transposase domain containing 1)
- LAMB4 (laminin subunit beta 4)
- LRRC14 (leucine rich repeat containing 14)
- NOX4 (NADPH oxidase 4)
- PNMA2 (PNMA family member 2)
- RTN3 (reticulon 3)
- TMEM106C (transmembrane protein 106C)
